Silenced gene: HMGN1
Species: Homo sapiens
Database: CM4AI KOLF21J CRISPRi Gene Perturbation Atlas, Harmonizome

Up-regulated genes (245):
AADACL2, ACTL10, AFM, AIFM3, ALDH3A1, ALG1L2, ALOX15, ALX4, APOB, ARMCX4, BAHCC1, BLVRA, BMP5, BMP6, BPIFB4, BTNL3, C11orf96, C1orf141, C1orf162, C1orf87, C22orf31, C22orf42, C6, CABP7, CACNG3,
CALHM1, CALHM5, CAMK2A, CAPZA2, CARNS1, CCL17, CD79A, CD80, CEACAM20, CEACAM8, CELF3, CFAP157, CHD1, CIMIP2B, CLDN22, CNDP1, COL15A1, COLEC10, COX7B2, CPA4, CRX, CRYGA, CXCL16, CYP17A1, DCLRE1B,
DCPH1, DDX53, DEFB131B, DMRTB1, DNAH6, DNASE2B, DOCK5, DOK7, DRC5, DRD4, DUSP8, DUSP9, EGFL6, EPHX4, ERVK3-1, EXOSC6, F2, FABP12, FAIM, FAM81B, FGF13, FIMP1, FOLR1, FOXH1, FRMD6,
FRMD7, GAL3ST3, GATA6, GBP4, GBX1, GCNT3, GDNF, GGT5, GIMD1, GJB5, GLMP, GLUD2, GNL1, GPR150, GPR33, GPR50, GPR52, GPR85, GRAP2, GRB14, GREM1, H2AC19, HAS1, HIGD1C, HIKESHI,
HNF1A, HSD17B13, IHO1, IL10RA, IL5RA, IMPG1, IMPG2, INSM1, INSR, IRF7, IRF8, ITGA11, ITGA8, KCNJ9, KCNN4, KHDC3L, KIAA1217, KIF19, KISS1, KLK7, LDLRAD2, LGALS3BP, LMAN1, LOC124906892, LRP5,
LRR1, LRRC38, LRRD1, LYZL1, MAB21L2, MACROD2, MAFB, MAGEB3, MAMLD1, MARVELD1, MEF2B, MEIG1, MEIKIN, MEOX2, MIB1, MIEF2, MINDY4B, MISP, MRE11, MRPS14, MS4A13, MSH6, MTTP, NCAPH, NDST4,
NDUFS1, NFIL3, NIPAL4, NLRC4, NLRP14, NLRP6, NR1I3, NRGN, NXPH4, OCA2, OLAH, OR14J1, OR56A1, PAPSS1, PATE2, PAX3, PCCB, PCDHA8, PCDHB11, PCSK5, PDIA4, PECAM1, PITX2, PLA2G2A, PLAG1,
PLGLB1, PLN, PLVAP, PNPLA1, PPP1R14D, PPP4R4, PPP5C, PRAG1, PSMA2, PTPRH, PURB, QNG1, R3HCC1L, RAB40AL, RBM44, RDH8, RERGL, REXO5, RIBC1, RNF144B, RP1, RRAGA, RSPH10B2, RUFY4, S100A5,
SAA1, SARDH, SCGN, SERPINB7, SERTM2, SHOX2, SLC25A47, SMPDL3A, SNAI2, SPINK6, SSC5D, STRIT1, STYXL2, SVEP1, SYNGR4, TAF9B, TBX15, TBX20, TCAF2, TDRD6, TDRD9, TEX26, TFR2, TGIF1, TMEM31,
TMEM89, TMOD1, TNS4, TPSD1, TRIM15, TSKS, TTBK1, TTC36, TUBGCP6, TXLNG, UBASH3A, VDAC1, VSX2, WDFY4, WDR38, YIPF7, ZBED6, ZMYND10, ZNF560, ZNF593OS
